# CPC008 VCAP 24H-ncgc00184724-01-10.0

Organism: Homo sapiens
Source: Enrichr library LINCS L1000 Chem Pert
Set type: genes differentially expressed after treatment with a drug or compound
Resource: https://clue.io/

Up-regulated or higher (13):
DDX19A CASP10 ADRB2 ARPC2 ASGR2 BCL2L10 PIN1 DCPS BAHD1 ADGRB1 BABAM2 ARHGEF7 ACTB

Down-regulated or lower (36):
- ACAA2 (acetyl-CoA acyltransferase 2)
- BNIP3 (BCL2 interacting protein 3)
- CCNB2 (cyclin B2)
- COPZ1 (coat protein complex I subunit zeta 1)
- CTTN (cortactin)
- EDA2R (ectodysplasin A2 receptor)
- HS3ST3A1 (heparan sulfate-glucosamine 3-sulfotransferase 3A1)
- MAPKBP1 (mitogen-activated protein kinase binding protein 1)
- MPP3 (MAGUK p55 scaffold protein 3)
- NPEPL1 (aminopeptidase like 1)
- NQO2 (N-ribosyldihydronicotinamide:quinone dehydrogenase 2)
- NR0B2 (nuclear receptor subfamily 0 group B member 2)
- NR4A3 (nuclear receptor subfamily 4 group A member 3)
- PKLR (pyruvate kinase L/R)
- PLSCR2 (phospholipid scramblase 2)
- PLXNA1 (plexin A1)
- PPP1R14B (protein phosphatase 1 regulatory inhibitor subunit 14B)
- PPP6R1 (protein phosphatase 6 regulatory subunit 1)
- PRX (periaxin)
- REEP4 (receptor accessory protein 4)
- RFPL2 (ret finger protein like 2)
- RFX1 (regulatory factor X1)
- RGS5 (regulator of G protein signaling 5)
- RPA1 (replication protein A1)
- RPL18 (ribosomal protein L18)
- RREB1 (ras responsive element binding protein 1)
- SLC22A1 (solute carrier family 22 member 1)
- SLC29A1 (solute carrier family 29 member 1 (Augustine blood group))
- SLC3A2 (solute carrier family 3 member 2)
- SOX11 (SRY-box transcription factor 11)
- SPINK2 (serine peptidase inhibitor Kazal type 2)
- SRC (SRC proto-oncogene, non-receptor tyrosine kinase)
- SSTR3 (somatostatin receptor 3)
- TAFAZZIN (tafazzin, phospholipid-lysophospholipid transacylase)
- WNT7A (Wnt family member 7A)
- WSB2 (WD repeat and SOCS box containing 2)
